Naca Coregulator Osteoblast Osteocyte GSE154355 1
Mus musculus, Enrichr library RNAseq Automatic GEO Signatures Mouse

Study: GSE154355
Set type: genes differentially expressed between conditions of a GEO RNA-seq study

Up-regulated or higher (250):
0610030E20Rik, 2510009E07Rik, 2810021J22Rik, 4931414P19Rik, 9930012K11Rik, A930004D18Rik, AC149090.1, Ado, Ahdc1, Ahr, Ajuba, Akap17b, Amer1, Ankrd34a, Ap3s2, Ap5b1, Apol10b, Arf2, Armc6, Asb8, Asrgl1, Asxl1, Atf7ip, Bbc3, Bbs10,
Bbs12, Bcl2l1, Bcl9, Bcl9l, Bid, Bmp4, Brat1, Bsn, C87436, Calhm5, Caskin2, Casp9, Cbx7, Ccar2, Ccdc14, Ccdc51, Ccdc71, Ccdc93, Cdc42ep1, Cep68, Cfap97, Chaf1a, Cipc, Cited2, Commd5,
Commd9, Cstf1, Dapp1, Ddit4l, Dido1, Dixdc1, Dnajc16, Dolpp1, Dstyk, Dusp7, Dyrk2, Dzip1l, E2f8, Ehbp1l1, Ephb3, Epm2aip1, Fam110a, Fam111a, Fam72a, Fancf, Ferry3, Fez2, Fhl2, Fhl3, Foxs1,
Fubp1, Fzd5, Fzd8, Gatd1, Gcnt1, Gper1, Gtf3c5, Gtpbp8, Helb, Hemk2, Hes6, Ift70a1, Il17rd, Inka2, Ints5, Irs1, Itgb8, Itpripl1, Kank1, Kank2, Kat14, Kbtbd11, Kctd14, Krabd3, Ldlrap1,
Lfng, Limk2, Lipt1, Lmcd1, Lmod1, Lpar2, Lrrcc1, Lsm11, Luc7l3, Lurap1l, Lysmd4, Map3k8, Mapk7, Mars2, Mavs, Mdc1, Mettl13, Mettl14, Mettl18, Mgme1, Micall2, Mob3a, Msl1, Mtg2, Mtif2,
Mtif3, Mtmr4, Mtnap1, Mtss2, Mtx3, Mylip, Naa40, Nacc2, Nfic, Ngrn, Nhsl3, Nr1d1, Nuak1, Obi1, Paqr7, Parp16, Pcbp4, Pdlim7, Pdp1, Pelo, Pex12, Pidd1, Pif1, Pigc, Pik3ip1,
Pkp2, Plekho1, Pnisr, Pnrc2, Polr3e, Prkab2, Prmt2ip, Prr14, Rab32, Rabl3, Rad1, Rasl11b, Rbbp6, Rbmx, Rcc1, Rcor3, Rem1, Repin1, Rgs3, Rin1, Rnd3, Rnf135, Rubcn, Runx1t1, Rxrb,
Sap30, Scaf4, Sirt6, Ska2, Slc29a3, Smtn, Snai2, Snx30, Snx8, Socs5, Sp1, Sp7, Spart, Srek1ip1, Srf, Styxl2, Swap70, Syde1, Tab1, Tada3, Tbc1d25, Tcta, Tead3, Tedc2, Tfap4,
Tgfb1i1, Thumpd3, Timeless, Tjap1, Tlr4, Tmem18, Tmem186, Tmem209, Tmem268, Tnfaip3, Tprkb, Traf2, Trim13, Trim32, Trim35, Trim47, Trmt5, Ttc4, Tti1, Ttll3, Txnl4b, Ubtd1, Uhrf1, Upf2, Usp20,
Vasn, Vezf1, Vgll3, Vma22, Xpc, Zbtb12, Zbtb18, Zbtb37, Zc3h4, Zc3hav1l, Zfc3h1, Zfp112, Zfp13, Zfp143, Zfp397, Zfp41, Zfp507, Zfp608, Zfp617, Zfp775, Zfp865, Zfp90, Zfp960, Zfp961, Zkscan8

Down-regulated or lower (250):
Fbxo34, Fgf7, Mtch1, Lin54, Rusc2, Pde4b, Odc1, Chp1, Akap13, Sphk1, Nr4a3, Gpd2, Mapkapk3, Litaf, Fosl2, Plcd3, Aff1, Foxc2, Fth1, Foxo3, Efnb2, Ppp1r15a, GM20388, Ptp4a1, Fos,
Zfp217, Rsbn1l, Pvr, Bcar3, Tbx3, Chd7, Syt13, Usp2, Slc3a2, Fzd1, Lrrc17, Synpo2, Nup98, Lrrtm2, BC030867, Camsap2, Rora, Sik1, Irs2, Kpna1, Atxn7, Plpp3, Hk2, Gadd45b, Adamts1,
Nr4a2, Tiparp, Prkd3, Arl5b, Rgs2, Klhl21, Tmed5, Cyp51, Arpc3, Tmem120a, Zbtb38, Pfkfb4, Pip5k1a, Jdp2, Got1, Arf6, Slc35d1, Nfil3, Nedd9, Ttyh2, Ppargc1b, Ell2, Stac2, Secisbp2l, Socs3,
Cfap69, Nr4a1, Prr5, Ece1, Hilpda, Utp14b, Aebp2, Jmy, Ier5l, Pnrc1, Ap1ar, Kcne4, Bag3, Nfatc2, Dctn4, Osgin2, Paics, Tacc1, Rab6a, Clcf1, Phf6, St3gal1, Lrp12, Srxn1, Csrnp1,
Dusp14, Gclc, Zswim6, Ostf1, Nfe2l2, Cebpd, Nsd3, D16Ertd472e, Daam2, Plekha2, Pdpn, Ddit4, Pawr, Eya1, A4galt, Trp53inp2, Nin, Grem2, Coq10b, Acsl3, Hdac5, Nap1l5, Slc25a25, Midn, Junb,
Mafk, Bach1, Rnf217, Mxi1, Pdk4, Ago3, Nab2, Irx5, Dusp6, Vps37b, Nufip1, Gramd2b, Ezr, Sash1, Mcl1, Mknk2, Foxf1, Nppc, Tle3, Usp53, Wnt9a, Jade2, Ipmk, Nod1, Dgat1,
Pxdc1, Epha2, Slc66a2, Zfp516, Snai1, Dnajb4, Slc25a32, Tinf2, Kcnk10, Tsc22d1, Tob2, Acsl1, Bcl2l11, Igsf10, Tcim, Ice1, Rab21, Per1, Tpbg, Dusp10, Nbeal2, C1qtnf6, Mrm1, Rasa2, Vegfa,
Gem, Nudt4, Slc41a2, Nrp1, Pde4d, Ugcg, Ptgs2, Fbrsl1, Eprs1, Creb3l2, Ttc39b, Nmrk1, Smad3, Dusp1, Clk1, Sgk1, Bpnt1, Map3k1, Tpcn2, Arrdc3, Shc2, Crem, Lrrk2, Amd1, Por,
Ppat, Il6, Hsph1, Smim3, Mtcl1, Fbxo31, Sec14l1, Vdr, Slc2a1, Gja1, Gfpt2, Smad6, Tnfaip6, Tob1, Tagln2, Nabp1, Peds1, Btg2, Cebpb, C2cd4c, Myo1e, Fosl1, Uap1, Pmepa1, Rnf122,
Rabgef1, Tgif1, Ier3, Necap1, Avpi1, Tnfsf10, Slc12a2, Nt5dc3, Arl4c, Gprc5a, Dnajb2, Btg3, Isy1, Cyth1, Plaur, Has2, Carnmt1, Lrp8, Isca1, Cbarp, Il4ra, Metap1, Gpalpp1, Prr5l, Phlda1
